# CPC014 HCC515 6H-BRD-K79404599-10.0

Organism: Homo sapiens
Source: Enrichr library LINCS L1000 Chem Pert
Set type: genes differentially expressed after treatment with a drug or compound
Resource: https://clue.io/

Up-regulated or higher (21):
- ATP2B2 (ATPase plasma membrane Ca2+ transporting 2)
- BSPRY (B-box and SPRY domain containing)
- CENPC (centromere protein C)
- DSG2 (desmoglein 2)
- EML3 (EMAP like 3)
- NREP (neuronal regeneration related protein)
- PHGDH (phosphoglycerate dehydrogenase)
- PLS3 (plastin 3)
- PLSCR4 (phospholipid scramblase 4)
- PLXDC1 (plexin domain containing 1)
- PODXL (podocalyxin like)
- POLR3F (RNA polymerase III subunit F)
- POP5 (POP5 ribonuclease P/MRP subunit)
- SLC38A7 (solute carrier family 38 member 7)
- SPPL2B (signal peptide peptidase like 2B)
- SQLE (squalene epoxidase)
- SRGN (serglycin)
- SRPK3 (SRSF protein kinase 3)
- ZBTB35 (zinc finger and BTB domain containing 35)
- ZNF512B (zinc finger protein 512B)
- ZNF586 (zinc finger protein 586)

Down-regulated or lower (22):
- ABCC6 (ATP binding cassette subfamily C member 6)
- ABCC8 (ATP binding cassette subfamily C member 8)
- AKR1C1 (aldo-keto reductase family 1 member C1)
- AOAH (acyloxyacyl hydrolase)
- ARHGAP25 (Rho GTPase activating protein 25)
- ARHGAP33 (Rho GTPase activating protein 33)
- ASMT (acetylserotonin O-methyltransferase)
- ATAD2 (ATPase family AAA domain containing 2)
- ATF5 (activating transcription factor 5)
- ATP6V0E1 (ATPase H+ transporting V0 subunit e1)
- BIRC2 (baculoviral IAP repeat containing 2)
- CA4 (carbonic anhydrase 4)
- CACNA1I (calcium voltage-gated channel subunit alpha1 I)
- EPB41L1 (erythrocyte membrane protein band 4.1 like 1)
- FDFT1 (farnesyl-diphosphate farnesyltransferase 1)
- FGFR1 (fibroblast growth factor receptor 1)
- HBB (hemoglobin subunit beta)
- HDAC6 (histone deacetylase 6)
- PCM1 (pericentriolar material 1)
- RAC2 (Rac family small GTPase 2)
- SPAG7 (sperm associated antigen 7)
- WASHC3 (WASH complex subunit 3)
